Organism: Homo sapiens
Source: Harmonizome dataset LINCS L1000 CMAP Chemical Perturbation Consensus Signatures
Set type: small molecule perturbation
Association: gene-small molecule associations by differential expression of gene following small molecule perturbation
Measurement: gene expression by L1000 assay

Increased expression (218):
PPIP5K2 C9orf78 DNA2 GCA CCNE1 SH3YL1 PAPSS1 TRIM37 LANCL1 MRPS31 ARPC2 CD46 PCDHA6 DYNC1LI1 FUT1 MICU2 SHISAL1 DEFB1 CSF3 ANKRD27 ARHGAP28 CRP LAMP2 MPIG6B TAF2
SOX17 PHTF2 BEST1 ACTR2 PDYN FAT4 DUSP11 PRKCB PTGER4 CALY GLO1 IQCB1 SPCS3 DKKL1 MED4 SH3GL3 PRKCG SLC1A5 ROBO4 CBLB HOXD3 INTS8 MMP17 SUCO CLDN16
NPPA RAP1B STK3 ACTL7A SEPTIN2 ACTN3 PHF20 CAPZA1 PENK CUL2 YTHDF3 GALNT3 SST GADD45A AKAP11 DPM1 MOB1A NTRK1 PHF24 CES1P1 CR1 FETUB F2RL1 BLK CD200
BCAT2 RGS14 PDZD7 NCR1 TSLIG3A SOX3 NSG1 PIK3R4 GFRA3 KCNMB2 OXT EPYC TDO2 HSD17B1 CCNA1 F13B EGR4 CBX2 CRHBP CBR4 YES1 IFT25 NLGN4X RAD17 VCAM1
FRMD4B ACTR3 BRDT FFAR3 MATK NRG1 PIK3C2A GP9 MEST RS1 SLC13A4 TONSL PCDHB8 TLE4 SKIC3 MPHOSPH10 PRSS8 OLFML3 ISOC1 ATG3 C1GALT1 H2BC12 ARL4D PNOC TUBA1C
PRSS1 ADGRA2 CLEC1B MCUB CLDN1 PTGFR ATP6V1B1 RGS3 ESRRA CKAP2 PREP CCN6 POU3F3 CSE1L FAM30A SYT1 AREG SLCO1B1 DRC11 EGR3 C5orf22 SLC25A32 CASS4 F10 SNX4
HAND2 FXYD7 PLCB1 AFDN-DT MROH7 EGFL6 SLC38A4 TENM3 BMP8B TMSB10 ACSBG2 RAB2A ARG1 AMACR UCHL3 MTO1 BAAT CDKN2D MEX3C N4BP1 FNDC11 GOLM1 STK17A MPPED1 NXF3
CTF1 SAA3P SCGB2A1 ITIH1 GALR2 C9 KIAA0232 ZNF217 SMC4 GJB1 P3H1 BMI1 VPS26A CSGALNACT2 TSEN34 LCN1 ZDHHC13 AGGF1 SRP54 BMP5 KCTD12 FAM182A CALCA EMX1 NARS1
PTPN11 PRG4 DCN USP8 SPON1 NUCB2 PAPSS2 SRY FBXL5 CKM ACYP1 COX7A2L NRGN LDAH CBARP ANGPTL3 FMNL1 RNF11

Decreased expression (213):
PHKA1, GGA2, CSNK1D, TRADD, IKBKE, STX4, PDK4, TERF2, BCO1, PTPRF, IKBKB, PLP2, WDR6, PEX11A, FCGBP, ABCB7, ATP5MC2, FKBP4, ITPR1, ATP1B2, ALDH1A1, CRKL, EPCIP, LY6G5C, BCKDK,
KCNJ16, CIAO3, MIR9-1HG, DIO2, MAP3K7CL, MID2, ALPK3, TIMP4, PDE8B, RNFT2, KIF13A, HIPK2, CFAP44, RHPN1-AS1, COMT, NUFIP1, SULT1A1, DLG5, NBEA, GABRB1, IQCK, MRPS14, LYZ, ADAT1, ZDHHC4,
MUTYH, LZTR1, RIN3, VPS13D, SFXN1, ANKH, MLYCD, MAPK10, KXD1, TARBP2, USE1, THAP7, PAN2, PLAAT2, RPS11, NUBP1, GATD3, SIDT1, KAT8, ACOX2, PCBP2, MTARC2, CIB1, PGD, HNRNPL,
PHC1, ADCY6, RMND1, NINL, ATG7, TAAR3P, CACNB2, MORC4, HMGA1, HEMK1, RPH3AL, TSHR, CS, PTEN, NUP62CL, PDK2, SDR39U1, MATCAP2, LTF, RND2, NFKB1, ANKRD49, SNORA21, GSTT2, SULT1A2,
NME4, GPRC5A, EGLN3, TRAF1, DENND2B, ATP8B4, TRAF3, POLR3E, COPZ2, FOXE1, PHLPP2, RAD51B, NQO1, SORCS3, SETMAR, SLCO1C1, SLC26A10P, SH3GL1, ACD, ADORA3, TMEM135, AP1B1, MZT2A, CD83, GLUL,
KATNIP, ZFP2, HAUS4, SNRPN, LINC00339, SLC25A1, MED12, HGS, BANF1, PIN4, BIRC3, SEC31B, ACP6, ERMAP, PEX12, VPS35L, LOC155060, OR52A1, RPL10, METTL25B, CFAP74, PIK3IP1, RNF186, DRC4, ACVR2B-AS1,
TLR5, EEF1AKMT3, MDM4, ZNF107, CXCR3, FAM184A, TPCN1, KAT2A, HILPDA, MYOC, CWC25, HSBP1, TSPAN9, MCOLN3, IFFO1, GRAMD1B, STARD5, FABP7, DNMT1, ADORA2B, ABCD2, APRT, HOXB9, KRT32, GRIA2,
ACOX3, EMC9, MED15, HSPB1, MTMR11, ACOT11, ARHGEF10L, ZNF335, OR5I1, USP18, SMR3B, TLE5, NR3C2, MGST2, ASB7, FRMD4A, HHEX, ADGRL3, GORASP1, NONO, PGLS, ZNF117, MKS1, ZNF93, IFT38,
GEMIN8, FAM114A1, RFNG, DYNC2I1, SLC19A1, TNFSF15, CDK3, ACACA, NEU3, STAG3, CA9, ADAM22, FHIP2B

Gene list: BRD-K83775558
